# L-Valyl-L-phenylalanine

Organism: Homo sapiens
Source: Harmonizome dataset DeepCoverMOA Drug Mechanisms of Action
Set type: drug perturbation
Association: gene-small molecule associations by differential expression of gene following small molecule perturbation
Measurement: protein expression by mass spectrometry

High expression (100):
DHRS2, CYP27B1, CNTN1, AKR1C3, MAP2, ABCB1, CRYM, CLSTN3, SORBS1, CA8, SERPINI1, LTBP1, TRIM9, SDR16C5, CCN3, CASZ1, VWA5B2, HYKK, KIAA0513, SNCA, PEG10, HLA-F, PDE5A, IQGAP2, VWA5A,
BBS9, NUDT7, ABAT, CLGN, SORT1, DAAM1, TMOD2, NMRK1, GLRX, OPTN, DNAJB5, TPPP, CCND3, DEPTOR, ENTPD2, GCH1, LIPA, KBTBD8, SMARCA2, PGM2L1, CPEB4, NEU1, ATG4A, MISP3, MT2A,
ARG2, EPPK1, PLCD1, TFAP2C, STX1A, PSMB9, CORO1A, MCF2L, L1CAM, ANKRD22, CGNL1, WIPI1, OASL, GEM, GCA, NAGS, NOVA1, CAPN5, LGALS1, TDRKH, LMCD1, ELAPOR2, RAB6B, SMPD1, HPCAL4,
PLOD2, PDLIM3, STXBP1, REPS2, ARL15, PLCB4, CTIF, ARL6, AAMDC, HID1, H1-0, SEMA3C, ITGA7, SULF2, SENP7, DAB2, CDKN1A, KCTD12, MYORG, PRKCH, KCTD21, ELL2, SH3BGRL2, RASGRP2, EVI5L

Low expression (100):
KLHL23, ITGA1, KMT2B, LAMA2, MYH3, IRX4, SUMO2, NPHP3, CC2D2A, TEN1, EREG, STC2, SLC38A5, KCNN4, HS6ST2, SLC38A2, LTBR, LRFN4, GMCL1, ALDH3B1, TFAP4, RARG, PPHLN1, CARD8, TRIB1,
ANO1, SLC6A9, LTBP3, TRIM16, TNS2, SYDE1, PBRM1, ZNF142, HS3ST1, ERRFI1, MKNK2, TGFB1I1, F3, IL27RA, SOCS2, ITPRIPL2, PHF19, KANSL1, VIM, TYMS, ZNF114, SQSTM1, M1AP, PATZ1, KEAP1,
ZBTB8A, ACTL8, ATN1, KANSL2, KCTD15, ELF3, SLC38A1, ZMYND19, SCARA3, KANSL3, SLC39A4, SLC19A1, B4GALT2, FIZ1, CASP4, DOCK3, ODC1, SLC7A1, KLK6, TMEM222, BCL7B, NAV3, DDR1, FBXW4, SUV39H1,
MMP14, UNC13D, EPC1, TBL1XR1, PCNT, UGCG, PPRC1, ADGRF1, MAZ, MPZL2, SLC7A11, SENP6, ACIN1, TRAIP, HOXA9, ZFX, GPAT2, NSD2, PDE4B, ZBTB20, RCN1, DUSP7, PHF20, CBLC, HAS3

Link: https://pubchem.ncbi.nlm.nih.gov/compound/6993120
